Gene set: LJP005 HS578T 3H-PF-431396-0.37
Species: Homo sapiens
Database: Enrichr library LINCS L1000 Chem Pert
Set type: genes differentially expressed after treatment with a drug or compound
Resource: https://clue.io/

Up-regulated or higher (26):
- ACKR3 (atypical chemokine receptor 3)
- APBB2 (amyloid beta precursor protein binding family B member 2)
- APOE (apolipoprotein E)
- BEX3 (brain expressed X-linked 3)
- CNOT4 (CCR4-NOT transcription complex subunit 4)
- DDIT4 (DNA damage inducible transcript 4)
- DNAJA3 (DnaJ heat shock protein family (Hsp40) member A3)
- EPHB2 (EPH receptor B2)
- ESR1 (estrogen receptor 1)
- FRZB (frizzled related protein)
- GNG11 (G protein subunit gamma 11)
- HOXD1 (homeobox D1)
- JCHAIN (joining chain of multimeric IgA and IgM)
- LRRFIP1 (LRR binding FLII interacting protein 1)
- LXN (latexin)
- MT1E (metallothionein 1E)
- MT1F (metallothionein 1F)
- MTSS1 (MTSS I-BAR domain containing 1)
- MYLK (myosin light chain kinase)
- NFIL3 (nuclear factor, interleukin 3 regulated)
- PLXNC1 (plexin C1)
- RPS11 (ribosomal protein S11)
- SERPINE2 (serpin family E member 2)
- SLC30A1 (solute carrier family 30 member 1)
- SLC35F2 (solute carrier family 35 member F2)
- TFPI2 (tissue factor pathway inhibitor 2)

Down-regulated or lower (40):
- ADRB2 (adrenoceptor beta 2)
- ALDH1A3 (aldehyde dehydrogenase 1 family member A3)
- ALDH3A1 (aldehyde dehydrogenase 3 family member A1)
- ANXA3 (annexin A3)
- ATP1B1 (ATPase Na+/K+ transporting subunit beta 1)
- CAV2 (caveolin 2)
- CEACAM6 (CEA cell adhesion molecule 6)
- CLIC3 (CLIC family member 3)
- COL5A2 (collagen type V alpha 2 chain)
- COX7A1 (cytochrome c oxidase subunit 7A1)
- CREB1 (cAMP responsive element binding protein 1)
- CTSZ (cathepsin Z)
- CXCL8 (C-X-C motif chemokine ligand 8)
- DDX3Y (DEAD-box helicase 3 Y-linked)
- DKK1 (dickkopf Wnt signaling pathway inhibitor 1)
- DUSP14 (dual specificity phosphatase 14)
- EDN1 (endothelin 1)
- EFS (embryonal Fyn-associated substrate)
- GADD45B (growth arrest and DNA damage inducible beta)
- GPX2 (glutathione peroxidase 2)
- GSTA4 (glutathione S-transferase alpha 4)
- ITGA4 (integrin subunit alpha 4)
- KDM5D (lysine demethylase 5D)
- KRT4 (keratin 4)
- LIMCH1 (LIM and calponin homology domains 1)
- MACF1 (microtubule actin crosslinking factor 1)
- NQO1 (NAD(P)H quinone dehydrogenase 1)
- PDE4B (phosphodiesterase 4B)
- PITX1 (paired like homeodomain 1)
- PLAAT3 (phospholipase A and acyltransferase 3)
- POSTN (periostin)
- PROM1 (prominin 1)
- RFX5 (regulatory factor X5)
- RPS4Y1 (ribosomal protein S4 Y-linked 1)
- S100A8 (S100 calcium binding protein A8)
- S100A9 (S100 calcium binding protein A9)
- SULF1 (sulfatase 1)
- TACSTD2 (tumor associated calcium signal transducer 2)
- TLR4 (toll like receptor 4)
- ZNF185 (zinc finger protein 185 with LIM domain)
